SPTA1
Homo sapiens, Harmonizome dataset LINCS L1000 CMAP CRISPR Knockout Consensus Signatures

spectrin, alpha, erythrocytic 1. Spectrin is an actin crosslinking and molecular scaffold protein that links the plasma membrane to the actin cytoskeleton, and functions in the determination of cell shape, arrangement of transmembrane proteins, and organization of organelles. It is a tetramer made up of alpha-beta dimers linked in a head-to-head arrangement. This gene is one member of a family of alpha-spectrin genes. The encoded protein is primarily composed of 22 spectrin repeats which are involved in dimer formation. It forms weaker tetramer interactions than non-erythrocytic alpha spectrin, which may increase the plasma membrane elasticity and deformability of red blood cells. Mutations in this gene result in a variety of hereditary red blood cell disorders, including elliptocytosis type 2, pyropoikilocytosis, and spherocytic hemolytic anemia. [provided by RefSeq, Jul 2008] (NCBI Entrez Gene Database, 6708)

Link: https://ncbi.nlm.nih.gov/gene/6708
Set type: gene perturbation
Association: gene-gene associations by differential expression of gene A following perturbation of gene B
Measurement: gene expression by L1000 assay

Increased expression (249):
GOLGA8A, NBPF10, USP7, JMJD6, RHOBTB3, NEAT1, CUX1, DNAJA3, CD40, TIMP3, SLC38A1, NOTCH2NLA, DYNLL1, BRD4, FGFR1, AKAP12, SLIT2, PTCH1, SETD5, ACADVL, TM9SF3, HEATR1, ACSL1, IRS2, SLC39A6,
TYMS, PCDH9, ADCY9, LONP2, KIF5B, KIF14, TGFBI, RABEP2, TCF4, G0S2, PAX5, SDC2, INSR, ENTPD4, CCNL2, PNISR, SLC35D1, IL7R, ZKSCAN1, BASP1, LAMB1, CRK, SMARCC2, COL4A2, DOCK9,
HELLS, FASN, MET, HNRNPA1, LEF1, MAGEA3, GAREM1, CEP350, MGLL, BRD2, MPRIP, PSD3, COL6A1, NPIPA1, SRRM2, NCOA3, PURA, TATDN2, TBL1X, PHACTR2, ID1, FBXW12, CDKN2A, NR2F2, KMT2A,
LUC7L3, DNMT1, KANK1, MYO5C, ZEB1, PKD1P1, SMAD7, TRIO, HNRNPA2B1, NAA15, ARGLU1, DYNC1LI2, GTSE1, NKTR, ZBTB20, TBX3, ECHDC2, NID1, MMP2, HSPA1A, MME, MAPKBP1, ACTN4, ZNF12, COL1A1,
LOXL2, ABCC1, TMSB15A, MBD1, ZZEF1, SNRNP70, TNC, UBE2S, ZNF160, SRRT, TBC1D9, KPNB1, LPCAT1, ITPR3, EIF4G1, SRSF1, EFNB2, FSTL1, SLTM, ALDH1A3, FOXF1, TWIST1, PILRB, TBC1D2B, FADS3,
NOTCH2, COL6A2, GNA11, MTCL1, GNAI1, ANKRD11, SETBP1, SEC14L1, LAMA4, EHD3, VCL, IGF2R, PCGF3, RUFY3, PNN, TSC22D2, MAEA, ATXN7, FKBP11, KIAA0232, CHD9, BAZ2A, FOXO3, RASIP1, PDPK1,
SLC75A1, HOXC6, KLF9, PCMTD2, CHD4, CCND1, CSK, GBA1LP, FABP4, DUSP5, PXDN, SLCO4A1, ZBTB38, KMT5B, CHI3L1, ZCCHC14, SPRY2, AMOTL2, CHST2, ARHGEF12, SPEN, NUCKS1, PRR11, HERC1, HAUS2,
MAPK8IP3, NCK2, KANK2, SERTAD2, HNRNPM, MID1, MICALL1, SRSF4, KAT6A, PTBP1, NETO2, MACF1, SYNE1, CBX6, GNG11, RBM26, KRAS, ABHD2, TOB2, ZMIZ1, DDX3X, ZNF721, SMARCA4, CREBBP, AP3D1,
MED13, SETD1B, PRPF8, HIP1R, RASA4, PFAS, AHCYL1, SOX4, WWC3, MCOLN1, FOXF2, WDFY3, PUM1, SLC26A2, SFRP1, SCAF11, NEMP1, FOXO1, REV3L, DNM1, FAM120A, PRKCSH, IGHMBP2, SLBP, TPBG,
FAM193A, WSB1, PTPN13, NADK, TFAP2C, ZNF586, MXRA7, RAB14, CAV1, NCOR2, PTPRM, RAPGEF2, USP47, FRY, SNX1, WNT5A, DUSP6, ARIH2, RC3H2, PPFIA1, HECA, NNT, NFIB, THOC2

Decreased expression (249):
CXCL14, LCN2, F2RL1, CDH1, IFITM1, IFI6, BAMBI, IFIT1, H2AC6, EPCAM, PLAAT4, LTF, SPINT2, DLK1, TNFSF10, ATF3, BBOX1, GALNT3, MAL, RNASE6, H2BC5, LGALS3, RSAD2, CSTA, FOLR1,
TP53I3, SELENOW, ARHGAP15, TSPAN8, MYO1C, LPAR6, STEAP1, EMX2, H1-2, ICAM2, DOK5, EVI2A, VSNL1, ESRP1, HBB, RTP4, CETN2, LGALS13, SLPI, PECR, BHLHE41, DNMT3A, CLDN7, CASP10, H2AC25,
LY86, RGS10, EAF2, WFDC2, C3, ASS1, CCL20, SLC15A2, OAS1, POLB, IFI27, RPS5, PYCARD, CRABP1, HDAC9, HTRA1, UBE2L6, KLK7, DYRK4, AOC1, ACTA2, CCK, CHEK2, PADI2, IFIH1,
AKR1C3, ORC4, TUBB2A, DEPP1, GCA, ARHGEF3, CD48, CRIP1, ISG20, HPGDS, CAPG, ATP5F1C, SIRT5, LGALS4, CTSH, RNASET2, ADAM28, PAK1, FAR2, MSRB2, TSPAN1, SAR1B, NDUFB5, CXCL10, AHNAK2,
STK38L, KRT19, THBS1, SSR3, RARRES1, CASP1, SOX9, FCGBP, CFB, MYCN, SAT1, PSMB3, MEN1, PLGRKT, SCGB2A1, EREG, SLC44A4, DHRS9, THBS2, ATRAID, SNHG32, SELENOP, COMMD8, TRIM21, PSMD10,
CD69, LGALS2, PSME1, GPA33, RGS4, NSG1, WT1, PSMB9, CXCL11, CRIPT, ELF3, SAMSN1, OPTN, LGALS9, NOX1, LXN, EAPP, CORO1A, ZDHHC4, FABP7, IRF6, APOBEC3G, S100A14, DEPTOR, MRPL19,
CRELD2, ALOX5AP, COMMD10, AK4, MLF1, FOS, PTP4A1, RNF167, RPL36, MAP2K5, GPN1, TMEM14B, FABP1, PEX2, SP110, PTHLH, CEL, SST, IFT52, ADD3, KLK8, PRKCQ, RNF125, IFI35, RALB,
IFITM2, CCNB1IP1, KLK5, ARID4A, AFP, HIKESHI, GATA6, ICA1, MALL, SKP1, TADA2A, CLIC5, CLIC4, VTCN1, OLFML3, YWHAH, GJA1, AHCY, GAP43, IKBKE, VAPB, MRPL48, AIF1, DEFB1, HOPX,
PRAME, SLC1A1, LACTB2, CD86, TMEM176A, TFEC, LSP1, TMEM140, CTSD, IFIT2, CGRRF1, HERC6, EHF, GSTO1, ARHGAP26, LRRC17, GLOD4, LRP2, VWA5A, KCTD12, CLDN8, DNAJC12, TREM1, DNAJB1, IFIT3,
TMEM38B, TIMM9, CRYL1, SERPINI1, GDI2, ZNF410, TMEM242, CEACAM1, CYBRD1, HSPA6, ANXA4, GFUS, TM4SF1, CLDN10, MRS2, TMEM126B, CX3CR1, SLC39A4, IL2RG, FNTA, NQO1, VCAN, CEMIP, MSMB
